CPC003 VCAP 24H-am580-10.0
Homo sapiens, Enrichr library LINCS L1000 Chem Pert

Set type: genes differentially expressed after treatment with a drug or compound
Resource: https://clue.io/

Up-regulated or higher (152):
ABCC5, ABI2, AKAP13, ALG12, APOBEC3B, ARHGEF10, ARID4B, ARMH3, ARSD, ASB4, ASMTL, ASPN, ATG12, ATN1, ATP11B, ATRAID, BICD2, CACYBP, CAD, CAPG, CCND2, CCR9, CD4, CDC14A, CDC42EP1,
CEP72, CLCNKB, CLTB, CNPY3, COMMD8, COPS8, CTNNAL1, CYP1A2, CYP2C9, CYP2R1, DBP, DDB1, DEFB1, DLGAP2, DNAJC6, DNMT1, DOCK9, ECPAS, EHBP1, EN2, ENDOU, ESR1, EZH1, FEZ2, GCLC,
GNAT1, GPR137, GRK6, GTPBP8, GUF1, HDGFL3, HGD, HOMER2, HTR5A, HUS1, IL16, IL6ST, IMPG1, INF2, IPO9, ITGA5, ITGA6, ITGB1BP1, JAG2, KAZN, KCNJ5, KDELR2, KDM4A, KEL, KERA,
KIAA0319L, KIAA0894, KRT18, LAP3, LGR4, LIMK2, LOC100287483, LOC145678, MACF1, MAMLD1, MBNL1, MDN1, MEAK7, MLNR, MMP2, MOG, MPZL1, MTF2, MYO1F, NASP, NFKBIB, NPRL3, NR4A2, NRP1, NRXN3,
NUDT9, OSBPL7, P2RY13, PARM1, PCLAF, PDE4DIP, PIGH, PLPP3, PLXNB2, PPFIBP2, PPIA, PPP2R5D, PPP6R1, PRDM2, PRDM4, PRKX, PRR16, PTGDR, PTMA, PVT1, RBKS, RBMS1, RELB, RTN3, SERPINA6,
SFRP1, SFTPB, SOS2, SOX11, SRC, STK17A, STK38, TAFAZZIN, TAPBPL, TAX1BP1, TF, TG, TGM1, TGM2, THY1, TIMP3, TJAP1, TM6SF1, TM9SF1, TOMM34, TPI1, TRPM3, UBR5, WSB1, XK,
ZNF10, ZNF132

Down-regulated or lower (90):
- HHEX (hematopoietically expressed homeobox)
- PSMC6 (proteasome 26S subunit, ATPase 6)
- ARHGAP35 (Rho GTPase activating protein 35)
- NALF2 (NALCN channel auxiliary factor 2)
- CDK1 (cyclin dependent kinase 1)
- PVRIG (PVR related immunoglobulin domain containing)
- GRAMD1C (GRAM domain containing 1C)
- CHI3L1 (chitinase 3 like 1)
- PRB1 (proline rich protein BstNI subfamily 1)
- FAM163A (family with sequence similarity 163 member A)
- SGCB (sarcoglycan beta)
- CACNB1 (calcium voltage-gated channel auxiliary subunit beta 1)
- ADAR (adenosine deaminase RNA specific)
- ZSCAN18 (zinc finger and SCAN domain containing 18)
- FPGT (fucose-1-phosphate guanylyltransferase)
- CAPRIN2 (caprin family member 2)
- CA12 (carbonic anhydrase 12)
- DHRS2 (dehydrogenase/reductase 2)
- FBXO38 (F-box protein 38)
- GRB10 (growth factor receptor bound protein 10)
- EGFR (epidermal growth factor receptor)
- ARMC9 (armadillo repeat containing 9)
- DCTN3 (dynactin subunit 3)
- SLC2A6 (solute carrier family 2 member 6)
- GOLGB1 (golgin B1)
- DDX28 (DEAD-box helicase 28)
- COL8A1 (collagen type VIII alpha 1 chain)
- EXTL1 (exostosin like glycosyltransferase 1)
- DNAJC4 (DnaJ heat shock protein family (Hsp40) member C4)
- IGL (immunoglobulin lambda locus)
- PLP2 (proteolipid protein 2)
- WNT6 (Wnt family member 6)
- GARRE1 (granule associated Rac and RHOG effector 1)
- CPNE6 (copine 6)
- HNRNPU (heterogeneous nuclear ribonucleoprotein U)
- PLEKHJ1 (pleckstrin homology domain containing J1)
- ZSCAN2 (zinc finger and SCAN domain containing 2)
- CD33 (CD33 molecule)
- ICAM1 (intercellular adhesion molecule 1)
- EMC7 (ER membrane protein complex subunit 7)
- CASP10 (caspase 10)
- EFCAB14 (EF-hand calcium binding domain 14)
- AP1G2 (adaptor related protein complex 1 subunit gamma 2)
- ANXA2 (annexin A2)
- INHBA (inhibin subunit beta A)
- CHKA (choline kinase alpha)
- YJU2 (YJU2 splicing factor homolog)
- ZNF862 (zinc finger protein 862)
- MAST2 (microtubule associated serine/threonine kinase 2)
- GUCY1B1 (guanylate cyclase 1 soluble subunit beta 1)
- USP14 (ubiquitin specific peptidase 14)
- GSK3A (glycogen synthase kinase 3 alpha)
- DAXX (death domain associated protein)
- ZSWIM1 (zinc finger SWIM-type containing 1)
- IFNGR1 (interferon gamma receptor 1)
- SMC3 (structural maintenance of chromosomes 3)
- IGFBP1 (insulin like growth factor binding protein 1)
- BEX4 (brain expressed X-linked 4)
- FXYD6 (FXYD domain containing ion transport regulator 6)
- ABCF3 (ATP binding cassette subfamily F member 3)
- QTMAN (queuosine-tRNA mannosyltransferase)
- WIPI1 (WD repeat domain, phosphoinositide interacting 1)
- CA5BP1 (carbonic anhydrase 5B pseudogene 1)
- PUM2 (pumilio RNA binding family member 2)
- HROB (homologous recombination factor with OB-fold)
- DYNC2LI1 (dynein cytoplasmic 2 light intermediate chain 1)
- SPP1 (secreted phosphoprotein 1)
- DPYD (dihydropyrimidine dehydrogenase)
- FLOT1 (flotillin 1)
- EHMT1 (euchromatic histone lysine methyltransferase 1)
- ATG3 (autophagy related 3)
- IGFBP2 (insulin like growth factor binding protein 2)
- ATP6V0A2 (ATPase H+ transporting V0 subunit a2)
- AKR1C1 (aldo-keto reductase family 1 member C1)
- ARL2BP (ARF like GTPase 2 binding protein)
- DOK4 (docking protein 4)
- NTRK2 (neurotrophic receptor tyrosine kinase 2)
- DDX17 (DEAD-box helicase 17)
- PTPRK (protein tyrosine phosphatase receptor type K)
- CD59 (CD59 molecule (CD59 blood group))
- EDDM3B (epididymal protein 3B)
- CACNA1D (calcium voltage-gated channel subunit alpha1 D)
- CASP2 (caspase 2)
- CACNA1I (calcium voltage-gated channel subunit alpha1 I)
- PRKACA (protein kinase cAMP-activated catalytic subunit alpha)
- GABRA4 (gamma-aminobutyric acid type A receptor subunit alpha4)
- RAB4A (RAB4A, member RAS oncogene family)
- CDKN2A (cyclin dependent kinase inhibitor 2A)
- ATAD2 (ATPase family AAA domain containing 2)
- CADM4 (cell adhesion molecule 4)
